Organism: Homo sapiens
Source: Harmonizome dataset LINCS L1000 CMAP Signatures of Differentially Expressed Genes for Small Molecules
Set type: small molecule perturbation
Association: gene-small molecule associations by differential expression of gene following small molecule perturbation
Measurement: gene expression by L1000 assay

Increased expression (193):
1060P11.3, AAK1, ACKR3, ADIRF, ADM, ALB, ALDH5A1, ANPEP, AP3S1, APLP2, APOD, AQP1, AQP9, ASAH1, ASPN, ATF3, ATP6AP1, ATP6V0B, ATP6V0E2, ATP6V1D, BCL6, BSCL2, BSG, C1orf54, C6orf62,
CAPG, CCL18, CCL20, CCN1, CCN2, CD44, CD93, CDC42, CDK5R1, CDKN1C, CES1, CFD, CHI3L1, CLDN5, CLU, COL6A2, COL6A3, CPE, CRTAP, CSRP2, CST3, CSTA, CTSB, CTSL, CXCL8,
CYBA, CYBB, CYP4B1, E2F2, EGR1, EIF5A, EMP3, ENPP2, EPAS1, EPHX1, EZR, FABP4, FCER1G, FGF13, FN1, FOS, FOSB, G0S2, GADD45A, GLUL, GOLGA8A, GOLGA8B, GPNMB, GPR137B, GPX3,
GRB14, GREB1, GREM1, GRN, GSN, GUCY1B1, H1-2, H2AC8, H2BC21, H2BC4, H2BC8, HACD3, HBEGF, HCK, HEXB, HNRNPL, ID3, ID4, IDS, IFI30, IFI6, IFITM1, IGFBP3, IGFBP7, JAG1,
KLHL24, LAMP1, LAMP2, LCN2, LGALS1, LGALS3, MAFB, MAP2K3, MEIS2, METRN, MFAP5, MICB, MIR22HG, MME, MMP9, MXRA7, NKG7, NPC2, NR4A1, NR4A2, PAM, PCBP2, PCDH9, PCOLCE2, PDE2A,
PDE8B, PECAM1, PFN2, PHACTR1, PI3, PLA1A, PLAU, PLPP3, PLTP, PMAIP1, PRCP, PRNP, PROS1, PRR7, PSAP, RBP4, REEP5, REG1A, RGS5, RHOQ, RNF11, RRAGD, RSRP1, SAT1, SCPEP1,
SDCBP, SELENOP, SERPINA1, SERPINF1, SERPINI1, SFN, SMARCA4, SNHG32, SOD2, SOX4, SPARC, SPARCL1, SPON2, SRSF6, SSR3, STC1, STC2, STEAP1, TAPBP, TCF4, TGFB1, THY1, TIMP3, TMBIM6, TMEM14B,
TNFAIP3, TRA2A, TRD, TSC22D3, TSPAN7, TUBB2A, TUSC3, TWIST1, TYROBP, UBE2C, VDAC1, VEGFA, WASF3, WIF1, XIST, ZFP36, ZNF331, ZNF91

Decreased expression (52):
XBP1, UMPS, NUCKS1, CCNA2, IFI44L, IGL, TIMM9, PSMG1, GALNT7, SUV39H1, SPINK1, USO1, GRSF1, LSM6, TOMM70, PPP3CA, POP4, PLAC8, HPGD, IGFBP4, TRAPPC3, TMEM97, RFC2, AURKA, ATF1,
GSPT2, MYLK, KRT7, ASF1A, PHIP, NOL11, NIF3L1, RAB4A, SLC25A13, NLRP2, ARFIP1, TOP2A, PSMD12, JADE2, ARFIP2, CASP8AP2, PCNA, STUB1, HSPA8, TNFRSF1A, MRPL12, NMI, LRIG1, MELK, LRBA,
EAPP, NOC3L

Gene set: BRD-K92571446_WZ-3105_HCC515_24_h_0.37_um
